Gene set: BRD-A13122391_16-HYDROXYTRIPTOLIDE_OV7_6.0_h_0.08_um
Species: Homo sapiens
Database: Harmonizome dataset LINCS L1000 CMAP Signatures of Differentially Expressed Genes for Small Molecules
Set type: small molecule perturbation
Association: gene-small molecule associations by differential expression of gene following small molecule perturbation
Measurement: gene expression by L1000 assay

Increased expression (43):
TNIP1, MAOA, IFI44L, GPM6A, CTNNAL1, ADAM10, TSPAN7, GATM, IFI44, HTRA1, SERPINE2, THBS1, ADIRF, IL6ST, CLDN10, IFITM1, GOLT1B, CPB1, MAOB, COL3A1, FLRT2, IFIT1, ITM2A, HERC5, PECAM1,
CDH11, RARRES2, LRRC17, PCK1, CEACAM6, ARL3, MX1, PDZK1, IL17RB, ISG15, IGFBP7, PXMP2, ACKR3, DNAJC12, MN1, RBP1, IFI6, TSPAN12

Decreased expression (88):
- 1060P11.3
- AARS1 (alanyl-tRNA synthetase 1)
- ADAMTS1 (ADAM metallopeptidase with thrombospondin type 1 motif 1)
- ADRB2 (adrenoceptor beta 2)
- AHNAK2 (AHNAK nucleoprotein 2)
- AKR1B1 (aldo-keto reductase family 1 member B)
- ALDH3A1 (aldehyde dehydrogenase 3 family member A1)
- APLP2 (amyloid beta precursor like protein 2)
- CCN1 (cellular communication network factor 1)
- CHERP (calcium homeostasis endoplasmic reticulum protein)
- CX3CR1 (C-X3-C motif chemokine receptor 1)
- CXCL1 (C-X-C motif chemokine ligand 1)
- CXCL8 (C-X-C motif chemokine ligand 8)
- DDIT4 (DNA damage inducible transcript 4)
- DNAJB1 (DnaJ heat shock protein family (Hsp40) member B1)
- DUSP4 (dual specificity phosphatase 4)
- DUSP5 (dual specificity phosphatase 5)
- DUSP6 (dual specificity phosphatase 6)
- DYRK2 (dual specificity tyrosine phosphorylation regulated kinase 2)
- E2F2 (E2F transcription factor 2)
- EGFR (epidermal growth factor receptor)
- FOSL1 (FOS like 1, AP-1 transcription factor subunit)
- FOXO3 (forkhead box O3)
- FZD7 (frizzled class receptor 7)
- GABRP (gamma-aminobutyric acid type A receptor subunit pi)
- GDF15 (growth differentiation factor 15)
- HK1 (hexokinase 1)
- HMGA2 (high mobility group AT-hook 2)
- HMGCS1 (3-hydroxy-3-methylglutaryl-CoA synthase 1)
- HMOX1 (heme oxygenase 1)
- HSPA8 (heat shock protein family A (Hsp70) member 8)
- ID1 (inhibitor of DNA binding 1)
- IER3 (immediate early response 3)
- IKZF1 (IKAROS family zinc finger 1)
- INSIG1 (insulin induced gene 1)
- KEAP1 (kelch like ECH associated protein 1)
- KLF5 (KLF transcription factor 5)
- KLK10 (kallikrein related peptidase 10)
- KLK5 (kallikrein related peptidase 5)
- KLK6 (kallikrein related peptidase 6)
- KRT14 (keratin 14)
- KRT15 (keratin 15)
- KRT17 (keratin 17)
- KRT5 (keratin 5)
- KRT6B (keratin 6B)
- KRT7 (keratin 7)
- LDLR (low density lipoprotein receptor)
- MAFB (MAF bZIP transcription factor B)
- MAP3K4 (mitogen-activated protein kinase kinase kinase 4)
- MAPK6 (mitogen-activated protein kinase 6)
- MCL1 (MCL1 apoptosis regulator, BCL2 family member)
- MGP (matrix Gla protein)
- MMP7 (matrix metallopeptidase 7)
- MSMO1 (methylsterol monooxygenase 1)
- MYC (MYC proto-oncogene, bHLH transcription factor)
- NEFL (neurofilament light chain)
- NET1 (neuroepithelial cell transforming 1)
- NFIL3 (nuclear factor, interleukin 3 regulated)
- NFKBIA (NFKB inhibitor alpha)
- NKX3-1 (NK3 homeobox 1)
- PHLDA1 (pleckstrin homology like domain family A member 1)
- PLK2 (polo like kinase 2)
- RARRES1 (retinoic acid receptor responder 1)
- RBMS1 (RNA binding motif single stranded interacting protein 1)
- RPS6KA1 (ribosomal protein S6 kinase A1)
- RRS1 (regulator of ribosome synthesis 1)
- SELENOP (selenoprotein P)
- SERPINB5 (serpin family B member 5)
- SETD5 (SET domain containing 5)
- SFRP1 (secreted frizzled related protein 1)
- SLC7A1 (solute carrier family 7 member 1)
- SLPI (secretory leukocyte peptidase inhibitor)
- SOX9 (SRY-box transcription factor 9)
- SPRY2 (sprouty RTK signaling antagonist 2)
- TARP (TCR gamma alternate reading frame protein)
- TGFBR2 (transforming growth factor beta receptor 2)
- TIPARP (TCDD inducible poly(ADP-ribose) polymerase)
- TM4SF1 (transmembrane 4 L six family member 1)
- TNC (tenascin C)
- TNFAIP3 (TNF alpha induced protein 3)
- TRIM29 (tripartite motif containing 29)
- TSC22D2 (TSC22 domain family member 2)
- TSPYL5 (TSPY like 5)
- UCP2 (uncoupling protein 2)
- VDAC1 (voltage dependent anion channel 1)
- WIPF2 (WAS/WASL interacting protein family member 2)
- XBP1 (X-box binding protein 1)
- ZFP36L2 (ZFP36 like 2 zinc finger CCCH-type)
